Organism: Homo sapiens
Source: Harmonizome dataset LINCS L1000 CMAP Signatures of Differentially Expressed Genes for Small Molecules
Set type: small molecule perturbation
Association: gene-small molecule associations by differential expression of gene following small molecule perturbation
Measurement: gene expression by L1000 assay

Increased expression (119):
1060P11.3 ABCB6 ABCG2 ABHD4 AKAP12 AKR1B1 AKR1B10 AKR1C1 AMDHD2 APRT ASNS ATF3 ATMIN BMP7 CAPN2 CBR3 CBS CCL5 CD163 CDKN1A CEBPD CEBPG CHAC1 CHI3L2 COTL1
CPT1A CRISPLD2 CSGALNACT1 CTSA CTSB CTSL CXCL8 CYP1B1 DDIT3 DDIT4 DUSP1 DUSP3 DUSP4 DUSP5 EPAS1 EPHX1 ETV5 FOLR1 FOSL1 FOXD1 FTH1 G6PD GAA GADD45A GCLM
GPX2 GREM1 H2BC21 H2BC5 HMOX1 HOMER1 HSPA1A HTATIP2 IER5 IFI30 IRS2 JUNB KCTD5 KEAP1 KLF4 KYNU LAMP1 LAMP3 LMO4 MAFB MAGEA3 MCOLN1 ME1 MMP12 NEBL
NFIL3 NFKBIA NQO1 OPN3 PCDH9 PGLS PHGDH PIR PMP22 PRAF2 PSAP RAP1GAP RAP2A RBMS1 S100P SAT1 SEL1L3 SHMT2 SLC3A2 SLC48A1 SLC7A11 SLC7A8 SMOX SNAI2 SOX9
SPOCK2 SQSTM1 TBX3 TFE3 TMEM147 TNPO1 TPP1 TRIM16 TSKU TSPAN7 TSPYL5 TUBB2A TUBB2B TXNRD1 UCHL1 VGLL4 WARS1 WDR45 ZMAT3

Decreased expression (123):
- ABCC6 (ATP binding cassette subfamily C member 6)
- ADCY1 (adenylate cyclase 1)
- ADH5 (alcohol dehydrogenase 5 (class III), chi polypeptide)
- APOD (apolipoprotein D)
- ARHGDIB (Rho GDP dissociation inhibitor beta)
- ARMCX1 (armadillo repeat containing X-linked 1)
- ASF1B (anti-silencing function 1B histone chaperone)
- ATAD2 (ATPase family AAA domain containing 2)
- AURKB (aurora kinase B)
- C7 (complement C7)
- CAV1 (caveolin 1)
- CCNA2 (cyclin A2)
- CCNE2 (cyclin E2)
- CD200 (CD200 molecule)
- CD24 (CD24 molecule)
- CDK1 (cyclin dependent kinase 1)
- CENPU (centromere protein U)
- CITED2 (Cbp/p300 interacting transactivator with ED-rich tail 2)
- COL1A2 (collagen type I alpha 2 chain)
- CP (ceruloplasmin)
- CXCL14 (C-X-C motif chemokine ligand 14)
- CYB5A (cytochrome b5 type A)
- DCPH1 (damage control phosphatase 1)
- DEPTOR (DEP domain containing MTOR interacting protein)
- DHFR (dihydrofolate reductase)
- DLGAP5 (DLG associated protein 5)
- DPYD (dihydropyrimidine dehydrogenase)
- DST (dystonin)
- DTL (denticleless E3 ubiquitin protein ligase adapter)
- DUT (deoxyuridine triphosphatase)
- E2F8 (E2F transcription factor 8)
- ELOVL6 (ELOVL fatty acid elongase 6)
- ENPP2 (ectonucleotide pyrophosphatase/phosphodiesterase 2)
- ESR1 (estrogen receptor 1)
- EVL (Enah/Vasp-like)
- FANCI (FA complementation group I)
- FASN (fatty acid synthase)
- FBXO5 (F-box protein 5)
- FEN1 (flap structure-specific endonuclease 1)
- GINS1 (GINS complex subunit 1)
- GINS2 (GINS complex subunit 2)
- GJA1 (gap junction protein alpha 1)
- GLRX (glutaredoxin)
- GLUL (glutamate-ammonia ligase)
- GUCY1A1 (guanylate cyclase 1 soluble subunit alpha 1)
- H4C3 (H4 clustered histone 3)
- HNMT (histamine N-methyltransferase)
- HPGD (15-hydroxyprostaglandin dehydrogenase)
- IFITM1 (interferon induced transmembrane protein 1)
- IFITM3 (interferon induced transmembrane protein 3)
- IGF1 (insulin like growth factor 1)
- IGL (immunoglobulin lambda locus)
- INSIG1 (insulin induced gene 1)
- JCHAIN (joining chain of multimeric IgA and IgM)
- KIF11 (kinesin family member 11)
- KIF20A (kinesin family member 20A)
- KRT15 (keratin 15)
- KRT19 (keratin 19)
- LGALS3BP (galectin 3 binding protein)
- LOC100505650
- LUM (lumican)
- MAD2L1 (mitotic arrest deficient 2 like 1)
- MANSC1 (MANSC domain containing 1)
- MCAM (melanoma cell adhesion molecule)
- MCM2 (minichromosome maintenance complex component 2)
- MCM3 (minichromosome maintenance complex component 3)
- MCM6 (minichromosome maintenance complex component 6)
- MREG (melanoregulin)
- MRPL16 (mitochondrial ribosomal protein L16)
- MUC1 (mucin 1, cell surface associated)
- NAT1 (N-acetyltransferase 1)
- NEDD9 (neural precursor cell expressed, developmentally down-regulated 9)
- NHERF1 (NHERF family PDZ scaffold protein 1)
- NPY1R (neuropeptide Y receptor Y1)
- NREP (neuronal regeneration related protein)
- NUSAP1 (nucleolar and spindle associated protein 1)
- OLFML3 (olfactomedin like 3)
- PCLAF (PCNA clamp associated factor)
- PCNA (proliferating cell nuclear antigen)
- PEG10 (paternally expressed 10)
- PFKFB3 (6-phosphofructo-2-kinase/fructose-2,6-biphosphatase 3)
- PLS1 (plastin 1)
- PRSS23 (serine protease 23)
- PTGER3 (prostaglandin E receptor 3)
- RAD51AP1 (RAD51 associated protein 1)
- RBPMS (RNA binding protein, mRNA processing factor)
- RRM1 (ribonucleotide reductase catalytic subunit M1)
- RRM2 (ribonucleotide reductase regulatory subunit M2)
- S100A4 (S100 calcium binding protein A4)
- SCGB1D2 (secretoglobin family 1D member 2)
- SCGB2A1 (secretoglobin family 2A member 1)
- SCUBE2 (signal peptide, CUB domain and EGF like domain containing 2)
- SERPINA1 (serpin family A member 1)
- SLC29A1 (solute carrier family 29 member 1 (Augustine blood group))
- SLC39A6 (solute carrier family 39 member 6)
- SLC3A1 (solute carrier family 3 member 1)
- SNRPB (small nuclear ribonucleoprotein polypeptides B and B1)
- SPARC (secreted protein acidic and cysteine rich)
- SPDEF (SAM pointed domain containing ETS transcription factor)
- SPON1 (spondin 1)
- SRSF7 (serine and arginine rich splicing factor 7)
- STMN1 (stathmin 1)
- TACSTD2 (tumor associated calcium signal transducer 2)
- TBC1D9 (TBC1 domain family member 9)
- TCEA2 (transcription elongation factor A2)
- TFF1 (trefoil factor 1)
- TFPI2 (tissue factor pathway inhibitor 2)
- THBS1 (thrombospondin 1)
- TK1 (thymidine kinase 1)
- TMSB15B (thymosin beta 15B)
- TNFSF10 (TNF superfamily member 10)
- TOP2A (DNA topoisomerase II alpha)
- TSPAN6 (tetraspanin 6)
- TUBB (tubulin beta class I)
- TXNDC9 (thioredoxin domain containing 9)
- TXNIP (thioredoxin interacting protein)
- TYMS (thymidylate synthetase)
- UBE2C (ubiquitin conjugating enzyme E2 C)
- VAMP8 (vesicle associated membrane protein 8)
- WFDC2 (WAP four-disulfide core domain 2)
- XBP1 (X-box binding protein 1)
- YWHAE (tyrosine 3-monooxygenase/tryptophan 5-monooxygenase activation protein epsilon)
- ZWINT (ZW10 interacting kinetochore protein)

Gene list: BRD-A18411371_2-[(chloroacetyl)(3-chlorophenyl)amino]-N-cyclohexyl-2-(4-methoxyphenyl)acetamide_MCF7_24.0_h_10.0_um
